Organism: Homo sapiens
Source: Harmonizome dataset LINCS L1000 CMAP Chemical Perturbation Consensus Signatures
Set type: small molecule perturbation
Association: gene-small molecule associations by differential expression of gene following small molecule perturbation
Measurement: gene expression by L1000 assay

Increased expression (254):
RPL37A, RPL23A, PPIA, ASAP2, IL18R1, HCP5, RPIA, EEF1A1, SOX5, RPS18, GFOD1, EIF2AK3, EPB41L4A, CD19, RPL41, MTERF3, SELENBP1, MAST4, TTC13, SACS, ZNF304, ALX3, PARD6B, POLR2B, ANO10,
TM7SF2, SCARB1, PSEN2, ZNF606, ATP6V1B1, HSPB8, KLK11, SIRT5, RPLP0, HMCES, RPL31, TATDN2, HBQ1, TACC1, NEDD9, ROBO1, MIPEP, ABCA5, DNALI1, CYB5R1, DUOX1, SLC48A1, RNASET2, ICAM3, ATP6V0A4,
HECA, ACSS3, FOXN3, TMEM8B, PENK, HLA-A, GAPVD1, RPS15, SV2C, CPQ, ADRB2, CD22, STK17A, ELL2, ICAM4, S1PR2, PTP4A2, AQP6, BCL7B, NTRK1, EPHX1, LCN1, HOXA5, EPB42, DCBLD2,
USP46, PRKX, ITPR2, RPL32, CD9, FMO3, UST, DEPP1, HACD3, ACSF2, RPS27, HSDL2, EFEMP1, KCNMA1, CHN1, LUZP1, EPAS1, MARCHF6, MTRR, LYPD1, RABIF, PAPOLG, MAOB, TNFAIP3, ADAMTS8,
NEDD4L, FBXL4, GALNT10, BCL2, CHKA, TULP4, ERMP1, FOXO1, PIP4K2A, DOP1A, WFDC1, PTGES, FNDC8, TMSB10, AGL, SMUG1, ASCC3, PHF11, PLXNA1, CRY1, GRK4, RPS23, DNASE1L3, TRAK2, ZNF211,
SF3B4, ARSD, ASCC2, BPHL, HERC1, ADAMTSL2, ALDH6A1, VPS13B, KLRF1, GATA1, RNF5, TNFRSF9, LGALS3, FGF18, F3, SUPT7L, NCBP3, CLOCK, TBC1D9, MCCC1, FBXW2, DHRS3, NPC1, STK38, RPL7A,
ADD1, CEMIP2, BAG4, THAP12, ITGB7, IL7R, RIPK4, PPFIBP1, GABRP, KLK10, FKBP1B, RASAL2, ARHGEF12, DOCK4, TRIM13, PTDSS1, NRCAM, ARHGEF5, C5orf22, ZNF358, WRN, ARB2A, BTD, BPGM, BAZ2B,
ENTPD4, TSPAN13, GPR135, KCNQ4, STK3, ENPP4, EHD4, ANKEF1, RPL30, MYLIP, LAMB2, CYP2F1, CRTAP, QKI, CTNS, CD302, REPS2, SCGB1A1, CRYBB3, EMP2, CACFD1, ITGB2, AUTS2, FCGRT, RPS6KC1,
ARIH1, NFIL3, TBP, TSGA10, DVL3, AK1, SDC4, BAG5, TBC1D17, SRD5A1, SH3YL1, ENDOG, AREL1, FZD8, PPP3CB, SAR1A, GID4, SKIC2, CLPB, ATMIN, KCNC2, DERL2, LRP12, HIVEP1, HAND2,
CSF3, WDR45, RPL28, MTMR3, RPS29, EIF2AK2, USP4, ZSCAN9, DEGS1, P3H2, CYLD, TNFRSF13B, GAS6, DHPS, APPBP2, SMARCA4, ZC3H11A, NKX3-1, HEY1, NEO1, WNT11, HMBOX1, BDKRB1, RPS4X, PRP4K,
SIX3, PSMB9, ADH1C, SLC13A2

Decreased expression (384):
IFNA4, IFNA21, IFNA10, GRM6, USH1C, PSMA7, IFNA14, RALB, CEP41, VIPR2, EPHB4, ACVR2B-AS1, IFNA16, SIRT6, CD5, SNRPF, MAGEA8, DPY19L2P2, MACROH2A1, PCDHA2, SEC61G, GREM1, STARD13, CCDC177, NR1I2,
RNF185, GDF9, ARHGEF38, ADAMTS6, NME1, PRDM12, CCNP, EYA3, NDUFB3, KRTAP5-8, MRPL4, FKBP15, IFNA7, DLGAP1, LAD1, ADRA1D, CYLC1, TIMM13, SLIRP, HOXC11, AGTR2, OR2W1, ATG10, RBFA, LUZP2,
GPA33, MAS1, MSTN, EIF2S2, GABRA1, GPATCH4, BAHCC1, IFNA17, DIPK2B, CRISP1, SERTAD3, TLR8, RIC3, MAGEA10, MSL1, ATP5PO, TXNL4B, MAGEA12, KDM8, BICDL1, KCNB1, MPHOSPH6, RASA4, MEFV, FAM76A,
ZFY, MTUS2, NELFCD, OR6A2, OR7E24, APOBEC1, ATP5PD, ADRM1, ARFGAP3, TTC22, CEACAM4, LRIF1, KRT20, GGA3, CDKN1B, GABRA5, MC5R, ZNF507, H3C1, TRIM9, OR12D3, PTPRO, KRTAP4-7, CRB1, SRSF7,
COL15A1, MYDGF, ELOB, SLC30A3, RAB5C, NXF2, RPP38, CBX4, SYCP1, ADAMTS12, HTR2A, CCDC144A, TRIB3, KCNN2, TOMM22, TSR3, DGCR11, ZNF493, KIAA0408, OR1F1, HNF4A, LRRC37A4P, WDR55, EIF3M, TESC,
NEU3, CETN1, TRPV5, CNKSR2, ZC4H2, CD99, PPEF2, OR2C1, RPL39L, DRD5, UQCR10, MAML3, PUF60, BAIAP2L2, PMFBP1, JPT1, GPR19, MROH9, ZC3H7B, NAP1L3, CHD2, BFAR, H2BC17, SLITRK2, EOLA2-DT,
CLEC2D, PTPRR, JAK3, NEDD8, KHDRBS2, NPM1, LY6H, VDAC1, COL1A1, SNRPA, H2BC3, GABRD, PDCD5, GNB3, GPR3, OLAH, DNAJA2, SNRNP40, GABRG2, CAPZB, AMELX, RANBP1, ZNF816, AAMP, MCM4,
CADPS, LINS1, DEPDC1B, TSHB, H4C1, PPP1R3A, RAB3B, TAS2R14, NDUFB2, TAAR2, NDUFC1, TCEAL2, PDZK1, RPS17, VENTX, MDH2, LRRC14, LSM8, ANKRD55, HNRNPF, VIP, NDUFAF5, GNRHR, PDS5B, CACNA1G,
EVL, LSM14B, IL12RB1, H2AZ1, POU4F2, ATXN8OS, SPTB, IFNA6, ZNF675, SH2D1A, SSBP1, TPI1, MYO15A, STYK1, ARMC7, IMPG2, DCK, ARL14, PFN1, GCG, APRT, ALPG, HTN3, RPH3A, SV2B,
PLSCR4, FCAR, RHPN1-AS1, KIAA0319, GTPBP10, BAK1, DOK4, OAS1, CCR5, EBNA1BP2, PRPF38B, FAM174C, PRMT5, MAIP1, INA, HMGXB3, PPBPP2, CDY1, DHRS9, KIR2DS4, GSE1, SERPINA1, ASPH, CBLN1, ZNF207,
CARHSP1, IFIT2, PPM1F, RELN, MUC13, PEX12, ATP5MC3, ATIC, PRR13, MYD88, CSPG5, SLC2A3, TTC33, MAGEA4, DPP6, LSR, PDE6H, MKRN3, P2RY4, NEIL3, LCT, CAMK2A, MYO15B, ETFA, CNNM1,
SERPINI2, AKR1A1, NALF1, DSCR4, ATP5MG, GPLD1, SCGN, NDUFS4, SLCO1A2, PSMD8, NLGN4Y, ACIN1, C2CD2L, DNAAF11, PSMB3, EPPIN, LILRA3, ELSPBP1, SLC3A1, HHLA1, DGKG, CFAP70, FASTK, ATP5MC2, ITPR1,
EDEM2, TRANK1, RPA3, TMEM186, GP6, ZNF280A, PCID2, CNR2, AHCY, VIL1, XPC, CEP72, PPFIA2, RABL6, VGF, IL12A, DNAJA4, GNAO1, CXCR1, COMMD9, FAM120C, LYZL6, NDUFS3, CDH12, GPR153,
HAUS5, MRPL33, UCKL1, CALU, SCCPDH, MGAT4C, LOC100130331, TNFAIP1, POTEKP, KIF1A, ANKRD34C, TMEM143, CLEC4E, UBE2V2, TAS2R13, OTUB1, PRDM9, B4GALNT1, CHRNA6, AMBRA1, NPPB, FAM13C, EEF1D, PSMB2, HIGD2A,
ST8SIA1, DLX2, POLR2E, SLC35G2, SERHL2, PLIN1, SRRM2, HRK, OR1E1, IFT22, KCNA3, TAS2R3, TEDC2, TLL1, PRR34, TXN, CXCR5, FAM66D, KIR2DL4, SCAF11, ETHE1, CALML4, CCR2, SQOR, OR10J1,
WASF3, NOP56, DIRAS2, TNRC6B, EIF2B2, VAV2, AFF2, MRPL40, CHIT1

Set: BRD-K09720842
